Gene list: S-206352
Species: Homo sapiens
Database: Enrichr library LINCS L1000 Chem Pert Consensus Sigs
Set type: genes differentially expressed after treatment with a drug or compound
Resource: https://maayanlab.cloud/sigcom-lincs/#/Download

Up-regulated or higher (247):
KLHL9, LPAR6, TMEM230, CA2, DUSP2, DMTF1, STARD7, MYO5C, SHC1, GRWD1, VTCN1, PCK1, TNFSF4, ST6GAL1, PHACTR2, IPO13, PCNA, BSG, PPP1R16B, ZBTB5, PRKCH, CAVIN1, ZNF512B, KDM6A, LIPE,
CES1, ACSL1, SIGMAR1, GBP2, MAVS, KANK1, SLC19A3, LGALS3BP, SPINK2, POSTN, PEG10, KRT14, PCCB, INA, NT5DC2, RPP38, AKR1C3, AKR1C2, KRT17, SNRPB, PLK2, FADD, DHCR7, IGFBP2, TASOR,
FOCAD, ZBED5, SMAD1, CGRRF1, MTERF3, EXOC5, HACD1, GALNT14, TM2D3, GCLM, IL1R2, TEX2, PRUNE1, RGS19, CHST15, CCDC86, ALDH1B1, SPINT2, SLC1A1, POP4, FKBP1A, CLU, PELI1, SIRPA, CALR,
CALM3, MAGEA3, PRKD3, HAL, ARHGDIB, SRM, CD320, MGAT4B, KRT7, MGP, AKR1C1, CCND1, CDC42BPB, KPNA2, SOX4, COL8A1, RGCC, VSNL1, TPD52L1, AHSG, ADGRL2, OPN3, GOLGA8A, NFKB2, CXCL10,
KCTD12, MZB1, NLK, MKKS, SLPI, TGIF2, PFN2, CADM1, PRKCD, SKP2, APBB2, RIN2, MMP9, APMAP, ZFP36L2, CHGB, RFTN1, PLS3, TKTL1, ADA, PIK3C2B, PLK1, TLR4, DMXL2, SNX7,
GPX3, TGFB1, TSEN34, NPDC1, RGS5, VNN1, TMEM259, RDX, GYS1, CD14, CP, HLA-DQB1, PCP4, BGN, ADGRG6, ZBED2, MICALL1, EXOSC4, SLC2A5, HEATR1, PRSS21, UQCRFS1, NARS2, POLG2, TARBP1,
SMC1A, LAP3, CTNND1, NRCAM, PCLAF, CHST2, CAAP1, HYOU1, ACP6, TG, CXCL9, SLC31A2, PSMD10, SLC27A3, FANCI, NOP56, ACD, VPS72, CD9, ERF, TFEC, ATP6V1A, SPTSSA, MYBL2, RAB4A,
MRPL34, GCH1, MYC, RIOX2, QDPR, TCF4, BCHE, PPA1, CA12, MAGEA6, KIF1B, MRPL12, SNRPB2, ITGA3, AGL, MSLN, TNFAIP2, ACTN1, CBX6, PFKFB3, DNTT, TRIM22, DUSP5, SVIL, EIF4G1,
FGB, STEAP3, DLGAP5, TUBG1, BCAM, PGD, MYOF, YWHAE, TYMS, LBP, CYB561, CXADR, CDS2, GAB2, TMEM243, ATRN, CSTA, DIO1, ARHGAP29, CD200, LIMK2, RERE, NDUFB6, FGG, CDC37L1,
FEN1, GBP1, PDE8B, OXCT1, BMP2, HS2ST1, IFRD2, BAD, CRYBG3, EPB41L4B, WDR3, HLA-C, CAV1, SOHLH2, EML4, IL32, MSH2, SHB, TSPAN6, SQOR, DPYD, PLCXD1

Down-regulated or lower (246):
NTRK2, TMEM176B, PLPP3, CAST, BMP7, CCN5, BAG2, ATF3, NDRG2, S100B, UGDH, TCEAL9, TFPI2, SCRN1, TIPARP, TIMP3, PDZRN3, OPHN1, SLC16A4, PHLDA1, CRISPLD2, HEXB, CD1A, STK39, DCN,
MLPH, RHOBTB3, KLF4, ECI2, IL7R, TPSAB1, C1S, REG1B, CPM, ZDHHC11, PCCA, BCAS1, CIT, TMEM255A, MOXD1, HPGDS, CDKN2C, DDX60, PHF1, SLC75A1, OSR2, IGFBP5, ACTG2, PAMR1, EIF1AY,
CPA3, GPM6B, RPS4Y1, APOD, ADD3, RNASE1, RBP1, IL1R1, SFRP4, SERPINB6, SARAF, DSP, CEACAM6, SERPINE2, DDX3Y, KDM5D, CSRP2, MINK1, SCD5, GMPR, ARHGAP32, GREM1, PENK, LYPD3, EIF5A,
PPM1H, MDK, AOX1, PUF60, SSPN, COL6A2, ARHGAP6, KCNQ1, UST, TBX3, HMGB2, FBLN1, MSX1, CST1, CCL13, HMOX1, HLA-DQA1, TPSB2, MAP9, COL21A1, MORC4, ZNF721, BPHL, ZBTB10, SNAI2,
FBLN5, TRAF5, IFIT1, CDH2, STX18, TGFA, PMP22, SERPINA3, ANKRD11, DLK1, GRIA2, SPINK4, PTPRN2, VDAC1, PLEKHA5, TFF3, EPS8, WNT5A, RCAN2, OGN, ALDH1A3, S100P, LGALS1, ZIC1, CEACAM5,
LEFTY1, DAB2, HS3ST1, TBC1D31, BHLHE41, B4GALT4, DIRAS3, KRT13, QSOX1, ENPP4, CXCL8, PTX3, GATM, CEACAM7, ATP1A2, HNMT, DEGS1, CYP39A1, P2RX5, AMMECR1, TUBB2A, PTCH1, EPHB2, TGFBR3, AQP3,
ZNF586, BAG6, ADH5, COCH, TMEM268, SELENOW, IGFBP6, CHMP4A, SPOCK1, RAMP1, DCLK1, COL15A1, CFI, PLA2G2A, ETS2, GFPT2, GSE1, MXRA8, PLAT, FRZB, BIN1, COL14A1, JARID2, USP11, CTSK,
GREB1, C1R, REG3A, PLAGL1, CD63, SERPINB1, ACTA2, TPPP3, TCN1, XYLT1, COL9A2, DPP4, TXNIP, IKZF1, FGFR3, CREB3L1, ECM2, SRC, GALNT12, RNF167, SPAG16, FARP2, ADIRF, TOX3, PPP3CA,
NR4A1, FIS1, BSDC1, OLFM4, NMU, FOXF1, ANK2, SPINK1, DST, GDF15, COL3A1, ABCA8, FGF13, CD99, NUP85, CD209, CLCA4, LGALS8, MMP3, CXCL14, EMP2, PLA1A, KLF2, TUBB2B, AXIN1,
TOMM20, CYP1B1, GPM6A, SPON2, WFDC1, DHRS2, CLEC3B, HBB, SEC62, PDGFRL, ITIH5, ENOPH1, PDGFRA, F13A1, GALNT7, SLC44A4, AP2A2, SLC2A10, CYB5R1, AXL, GEM
